# CPC006 COV644 6H-ct-200783-10.0

Organism: Homo sapiens
Source: Enrichr library LINCS L1000 Chem Pert
Set type: genes differentially expressed after treatment with a drug or compound
Resource: https://clue.io/

Up-regulated or higher (85):
- ABCB6 (ATP binding cassette subfamily B member 6 (LAN blood group))
- ABCC8 (ATP binding cassette subfamily C member 8)
- APOE (apolipoprotein E)
- ATP8B2 (ATPase phospholipid transporting 8B2)
- BIN3-IT1 (BIN3 intronic transcript 1)
- BIRC3 (baculoviral IAP repeat containing 3)
- CLCNKB (chloride voltage-gated channel Kb)
- COL4A3 (collagen type IV alpha 3 chain)
- DICER1 (dicer 1, ribonuclease III)
- DKK3 (dickkopf Wnt signaling pathway inhibitor 3)
- DMAC2 (distal membrane arm assembly component 2)
- DR1 (down-regulator of transcription 1)
- DTNA (dystrobrevin alpha)
- ERG (ETS transcription factor ERG)
- FTSJ1 (FtsJ RNA 2'-O-methyltransferase 1)
- GAR1 (GAR1 ribonucleoprotein)
- GYG2 (glycogenin 2)
- HAVCR1 (hepatitis A virus cellular receptor 1)
- HSP90B1 (heat shock protein 90 beta family member 1)
- HSPG2 (heparan sulfate proteoglycan 2)
- HUNK (hormonally up-regulated Neu-associated kinase)
- HUS1 (HUS1 checkpoint clamp component)
- IFI44L (interferon induced protein 44 like)
- IGFALS (insulin like growth factor binding protein acid labile subunit)
- IGHM (immunoglobulin heavy constant mu)
- IL27RA (interleukin 27 receptor subunit alpha)
- INVS (inversin)
- IPPK (inositol-pentakisphosphate 2-kinase)
- ITGB3 (integrin subunit beta 3)
- KDM4C (lysine demethylase 4C)
- KLHL27 (kelch like family member 27)
- KRIT1 (KRIT1 ankyrin repeat containing)
- LAG3 (lymphocyte activating 3)
- LAMP2 (lysosome associated membrane protein 2)
- LIMCH1 (LIM and calponin homology domains 1)
- LLPH (LLP homolog, long-term synaptic facilitation factor)
- LOXL2 (lysyl oxidase like 2)
- LSM14A (LSM14A mRNA processing body assembly factor)
- MAB21L1 (mab-21 like 1)
- MEAK7 (MTOR associated protein MEAK7)
- MELK (maternal embryonic leucine zipper kinase)
- MFNG (MFNG O-fucosylpeptide 3-beta-N-acetylglucosaminyltransferase)
- NEUROG3 (neurogenin 3)
- NOX4 (NADPH oxidase 4)
- NPBWR2 (neuropeptides B and W receptor 2)
- NPHS1 (NPHS1 adhesion molecule, nephrin)
- NPM1 (nucleophosmin 1)
- NR0B1 (nuclear receptor subfamily 0 group B member 1)
- NR0B2 (nuclear receptor subfamily 0 group B member 2)
- NR2F6 (nuclear receptor subfamily 2 group F member 6)
- NR3C2 (nuclear receptor subfamily 3 group C member 2)
- NRXN2 (neurexin 2)
- OGFRL1 (opioid growth factor receptor like 1)
- PATJ (PATJ crumbs cell polarity complex component)
- PBX1 (PBX homeobox 1)
- PDE4DIP (phosphodiesterase 4D interacting protein)
- PHGDH (phosphoglycerate dehydrogenase)
- PLA2G2E (phospholipase A2 group IIE)
- PLSCR2 (phospholipid scramblase 2)
- PMEPA1 (prostate transmembrane protein, androgen induced 1)
- PMP22 (peripheral myelin protein 22)
- PMPCA (peptidase, mitochondrial processing subunit alpha)
- PNLIPRP2 (pancreatic lipase related protein 2 (gene/pseudogene))
- PPFIBP2 (PPFIB scaffold protein 2)
- PPIA (peptidylprolyl isomerase A)
- PRKCI (protein kinase C iota)
- PRPF18 (pre-mRNA processing factor 18)
- PTK2B (protein tyrosine kinase 2 beta)
- PTPRB (protein tyrosine phosphatase receptor type B)
- PVALB (parvalbumin)
- PVR (PVR cell adhesion molecule)
- RAB2A (RAB2A, member RAS oncogene family)
- RARB (retinoic acid receptor beta)
- RNF34 (ring finger protein 34)
- RPIA (ribose 5-phosphate isomerase A)
- SH3BP5 (SH3 domain binding protein 5)
- SLC29A1 (solute carrier family 29 member 1 (Augustine blood group))
- ST3GAL6 (ST3 beta-galactoside alpha-2,3-sialyltransferase 6)
- STX11 (syntaxin 11)
- TRAPPC3 (trafficking protein particle complex subunit 3)
- UBAP2L (ubiquitin associated protein 2 like)
- XK (X-linked Kx blood group antigen, Kell and VPS13A binding protein)
- ZFAND5 (zinc finger AN1-type containing 5)
- ZNF407 (zinc finger protein 407)
- ZNF586 (zinc finger protein 586)

Down-regulated or lower (76):
ABHD2, ADAMTS9, AKR1C1, ALMS1, AMPD3, ANK2, ANKMY1, AP3S2, APMAP, APOC4, ARID5B, ARMH3, ASAP3, ASGR2, ASIC3, ATP5MG, ATXN7L1, B3GAT1, BABAM1, BEX4, BRCA2, C2, CA5BP1, CACNA1I, CASP6,
CD209, CD33, CD3E, CD7, CDC14B, CDK2, CDKN2A, CDX4, CENPM, CEP135, CHIC2, CHKB, COL8A1, COPB2, CTNND1, CYP4A11, DDO, DDX19A, DHRS12, DIAPH2-AS1, DLG3, DLGAP1, DNAJC9, EIF4A1, EIF4EBP1,
ENPP1, ESRRA, FBXO11, FH, FILIP1L, GABRA4, GABRR2, GNAI2, GPATCH8, HIKESHI, HLA-DRA, HNRNPH2, HRH3, HSPA1A, KAT6A, LPAR2, MRPS2, NFKB2, NRIP1, OR10J1, QTMAN, SPAG7, TGFBR2, TMEM230, WDR83OS,
ZNF862
